Regression Driven Retinoic Cross-Talk GSE54098 1
Mus musculus, Enrichr library RNAseq Automatic GEO Signatures Mouse

Study: GSE54098
Set type: genes differentially expressed between conditions of a GEO RNA-seq study

Up-regulated or higher (250):
Hprt1, Resf1, Gm14681, Usp24, Ndrg2, Isoc1, Slc16a6, Klf3, Gm4332, Cyp2j6, Ppp1r7, Rbsn, Sox2, Dynll2, Plekhh2, Nfix, Gm8797, Lrp4, Itgb8, Itpripl1, Sptssa, Shtn1, Cdkn2b, Ptch1, Cdk19,
Igsf3, Bmp2, Thbd, Tdp2, Ugt1a6a, Lamtor2, Rap2b, Gstm1, Cldn1, Fbl-ps2, Gm5828, Map3k5, Pdcd4, Arhgap11a, Bspry, Tbl1xr1, Fbxw9, Cep290, Fktn, Mc1r, Pola1, Ywhae, Cdk6, mt-Nd2, Bcap29,
Mbtps2, Gm7785, Gm4735, Rwdd3, Acsl1, Pou2f1, Ppp1r2-ps4, Pou3f1, Etl4, Gm10778, Dpy19l4, Hdgfl3, Rps16, Pcyt1b, Frg1, Trp53inp1, Rpl23a-ps3, Pank1, Nek1, H4c2, Glce, Kcnk5, Gm9794, Gnaz, Ankrd50,
Sesn3, Capza1-ps1, Rnf145, Cbll1, Tbata, Rida, Nfia, Arhgap32, Smc3, Mt1, Cbx5, Bmpr1a, Vldlr, Cdkn2a, Cirbp, Anp32e, Ccnd1, Tmem144, Sgpp2, Mfsd6, Phlda3, Cd2ap, Rps3a3, Zfp654, Gm2223,
Vrk2, Slc4a7, Gm8355, Ly6e, Sox6, Gm10171, Cers6, Gm12669, Gpld1, Ccnd2, Clip4, Gm6863, Gm7809, Acsbg1, Gm8276, mt-Nd4, Stom, Sertad4, Fhl2, Stox2, Wwp1, AW822252, BC002163, Zfp868, Gltp,
Rraga, Ercc5, Nrip1, Ston2, Mrpl48-ps, Rnf169, Serpinb8, Fbxw4, Erbb3, Cbr3, Plekha6, Tent5a, Gm13690, Mtrnr2l7, Rpl34-ps1, Prps2, Gm19087, Icosl, Casp1, Sarnp, Chd2, Cadm4, Gm2810, Btc, Cx3cl1,
Gm3375, Phyh, Rasa1, Sord, Vps13a, Cxcl9, Gbp2b, Cds1, Hnrnpd, Tnik, Gm15515, Rnf141, P2ry1, Sema3c, Ppig, Gm14421, Gm29394, mt-Cytb, Agpat3, Slc22a23, Dbi, Ngfr, Nectin4, Nemp2, Gpc4,
Pde6a, Susd1, Cryz, Arap2, Ank3, Abcd3, Tenm3, Fzd3, Vav3, Tgs1, Snx27, Obi1, Nmd3, Gm9923, Ei24, Klf10, Wdr35, Gm7862, Sh3pxd2a, L1cam, Scd1, Gm5900, Gpr160, Socs5, Pcyox1,
Fam199x, RP23-296K6.1, Ank, Cyp2j9, Megf9, Rps3a2, Ccdc47, Tyro3, Tbl1x, Gm10052, Slc35e3, Nap1l1, Bhlhe41, Fv1, Eda2r, Ptges3-ps, Tslp, Dek, Cox20, Ugt1a6b, GM28048, Map2k6, Erlin1, Afap1l2, Mpp1,
Serpinb6c, Pdcd5-ps, Ago1, Sertad2, Echdc1, Rps12-ps9, Aldh7a1, Map3k1, Zfp106, Hsdl2, Gna15, Trim2, Ugt1a8, Fam117b, Ajap1, Fra10ac1, Ptpn13, Tpt1-ps3, Inka2, Fbxw7, Add2, Cpt1a, Pak3, Dapk2, H2bc9

Down-regulated or lower (250):
A4galt, Abcb1a, Abcc9, Acp5, Acta2, Adam12, Adamts9, Adcy4, Adgrf5, Adgrg3, Adgrl4, Amz1, Angptl1, Angptl2, Angptl7, Antxr1, Anxa11, Apcdd1, Apln, Aplnr, Apol7c, Apold1, Aqp5, Arhgef15, Atp6v0d2,
AU021092, B3gnt3, B3gnt5, Bcat1, Bcl6b, Bpgm, Brinp3, Bst2, C130074G19Rik, C1qtnf1, C1qtnf3, C3, Cacna1g, Ccbe1, Ccl21a, Ccm2l, Ccn1, Ccn4, Ccn5, Cd244a, Cdh13, Cdh5, Cemip, Chst1, Cldn5,
Clstn2, Cnn1, Col12a1, Col13a1, Col24a1, Cox4i2, Cpxm2, Cpz, Crabp1, Crispld2, Csgalnact1, Cxcl13, Cyp4f18, Dchs1, Dclk1, Dct, Ddah1, Depp1, Des, Dkk2, Dll4, Dpep2, Dpt, Draxin, Dysf,
Ecrg4, Ecscr, Edn1, Egfl7, Ehd3, Eln, Emcn, Emid1, Enpp2, Erg, Esam, Esm1, Exoc3l, F10, Fam110d, Fam174b, Fat4, Fbln2, Fbln5, Fcrlb, Fgr, Flt1, Flt4, Galnt15, Galnt16,
Gask1b, Gcnt2, Gem, Gimap4, Gimap6, Gja4, Gja5, Gm10705, Gm13889, Gm2163, Gm5763, Gm8399, Gpr176, Gpr68, Grem1, Grem2, Hecw2, Hmcn1, Hmcn2, Hoxa10, Htr2a, Ica1, Icam2, Ifitm1, Igfbp3,
Il11ra2, Il11ra3, Il15ra, Il1rl1, Il1rn, Il6, Il7r, Itga11, Itgax, Itgb3, Kcne3, Kcnj8, Kcnq1, Kdr, Lmo7, Lmod1, Lrg1, Lrrc15, Lrrc17, Ltbp2, Mamdc2, Masp1, Mecom, Meox1, Mfap4,
Mmp10, Mmp11, Mmp12, Mmp13, Mmp9, Mmrn1, Mmrn2, Mn1, Myct1, Myh11, Myl9, Mylk, Napsa, Nfatc4, Nos3, Notch4, Npr1, Nr1h3, Nr4a1, Nsg1, Ocstamp, Olfml2b, Or51e1, P4ha3, Pcdh17,
Pcsk5, Pcsk9, Pde4d, Pdgfb, Pecam1, Pgm5, Pi16, Pira2, Pkn3, Pla1a, Plcb1, Plpp1, Plvap, Podnl1, Podxl, Potefam3c, Ppp1r14a, Prdm1, Prss35, Ptgfr, Pth1r, Ptprb, Pxdn, Ramp3, Rapgef4,
Rasip1, Rgs5, Robo4, Rpl10-ps3, Rspo3, Sdk1, Sele, Selp, Sema3a, Sema3g, Sema6a, Serpina3g, Sfrp2, Shank3, She, Slc16a2, Slc39a14, Slco5a1, Socs2, Sod3, Sox18, Spata31f1a, Sphk1, Spns2, Srpx2,
Stc1, Stra6l, Synpo2, Syt15, Tacr1, Tagln, Tek, Tie1, Tmem132c, Tmem252, Tmem26, Tnfsf11, Tnn, Tnxb, Traf1, Trarg1, Trpc6, Twist1, Twist2, Ushbp1, Vwf, Wnt10b, Wnt2b, Zfp366, Zfp521
